Organism: Homo sapiens
Source: Harmonizome dataset Carcinogenome Chemical Perturbation Carcinogenicity Signatures
Set type: small molecule perturbation
Association: gene-small molecule perturbation associations by differential expression of gene following small molecule perturbation
Measurement: gene expression by L1000 assay

Increased expression (30):
- CHMP6 (charged multivesicular body protein 6)
- ABCC5 (ATP binding cassette subfamily C member 5)
- GSTZ1 (glutathione S-transferase zeta 1)
- ADRB2 (adrenoceptor beta 2)
- E2F2 (E2F transcription factor 2)
- INPP4B (inositol polyphosphate-4-phosphatase type II B)
- DENND2D (DENN domain containing 2D)
- CASP2 (caspase 2)
- CXCL2 (C-X-C motif chemokine ligand 2)
- MAMLD1 (mastermind like domain containing 1)
- PPARG (peroxisome proliferator activated receptor gamma)
- MAP7 (microtubule associated protein 7)
- NOTCH1 (notch receptor 1)
- BAX (BCL2 associated X, apoptosis regulator)
- GNAI1 (G protein subunit alpha i1)
- EPN2 (epsin 2)
- ABHD6 (abhydrolase domain containing 6, acylglycerol lipase)
- WASF3 (WASP family member 3)
- UBE2A (ubiquitin conjugating enzyme E2 A)
- PFKL (phosphofructokinase, liver type)
- CLPX (caseinolytic mitochondrial matrix peptidase chaperone subunit X)
- CORO1A (coronin 1A)
- MTA2 (metastasis associated 1 family member 2)
- SATB1 (SATB homeobox 1)
- ANO10 (anoctamin 10)
- NUDT9 (nudix hydrolase 9)
- CEP57 (centrosomal protein 57)
- LASP1 (LIM and SH3 protein 1)
- ZNF589 (zinc finger protein 589)
- TESK1 (testis associated actin remodelling kinase 1)

Decreased expression (18):
- OXA1L (OXA1L mitochondrial inner membrane insertase)
- FAIM (Fas apoptotic inhibitory molecule)
- DNAJA3 (DnaJ heat shock protein family (Hsp40) member A3)
- ADI1 (acireductone dioxygenase 1)
- PRPF4 (pre-mRNA splicing tri-snRNP complex factor PRPF4)
- SLC25A13 (solute carrier family 25 member 13)
- TNFRSF21 (TNF receptor superfamily member 21)
- LDHD (lactate dehydrogenase D)
- CDC20 (cell division cycle 20)
- TLR4 (toll like receptor 4)
- KDM3A (lysine demethylase 3A)
- MAPK13 (mitogen-activated protein kinase 13)
- PCNA (proliferating cell nuclear antigen)
- HOOK3 (hook microtubule tethering protein 3)
- RFC2 (replication factor C subunit 2)
- TLCD3A (TLC domain containing 3A)
- CCNB2 (cyclin B2)
- HEATR1 (HEAT repeat containing 1)

Gene set: CRCGN014_HEPG2_3H:K15
succinic anhydride 40.2 um perturbation at 3 h in HEPG2 (Carcinogenome)
